# rosiglitazone DB00412 mouse GSE11343 sample 2815

Organism: Mus musculus
Source: Enrichr library Drug Perturbations from GEO
Set type: genes differentially expressed after treatment with a drug or compound
Resource: http://www.ncbi.nlm.nih.gov/geo/

Up-regulated or higher (352):
A2m Aamdc Abracl Acot13 Acsl1 Acta1 Actb Actn3 Acyp2 Adh1 Adig Adipoq Aebp1 Alad Ap2s1 Apoc1 Apoe Arpc1a Arpc1b Arpc3 Atp1b1 Atp2a1 Atp5f1e Atp5mc1 Atp5me
Atp5mj Atp5pb Atp5pf BC052688 Bcat2 Bccip Bckdhb Blvrb Bnip3 Bsg Bud31 C1qa C1qbp C1qc C1ra C4b Ca3 Calm2 Calml4 Ccl11 Ccl12 Ccl8 Cd209d Cd248 Cd302
Cd68 Cd74 Cd9 Cebpa Ces1d Cfd Chmp2a Ciao2b Cidec Ckb Clec10a Clec3b Clec4a2 Clta Cmbl Coa3 Col1a1 Col3a1 Commd1 Comt Cox8b Coxfa4 Cpa3 Csnk2b Ctsd
Ctsl Cwc15 Cyb5a Cyba Cygb Cyp2e1 Dcn Ddt Dhrs3 Dnajc15 Dpt Dpy30 Dynlt1a Echs1 Eif3f Eif4a1 Eif4a2 Emg1 Emp3 Eno1 Eno3 Ephx2 Erh Erp29 Etfa
Etfb Fabp3 Fabp4 Fabp7 Fam178b Fcgr3 Fcgrt Fgfbp1 Fis1 Fkbp2 Fn1 Folr2 Fos Ftl1 Ftl2-ps Fxyd5 G0s2 Gabarap Gadd45g Get3 Gm10221 Gm10269 Gm10709 Gm12191 Gm12481
Gm12508 GM20249 Gm2710 Gm5805 Gm8225 Gng10 Gng11 Gng3 Gpat3 Gpc3 Gpx3 Gpx7 Gpx8 Grpel1 Gstm2 Gstm5 Gtf2a2 H19 H2-Aa H2bc13 H3f3a H3f5 Hbb-b1 Hexa Higd2a
Hmgb1l Hmox2 Hsp90ab1 Hspe1 Ier3 Ifi27 Ifi27l2a Ift20 Igf1 Igf2 Igha Igkv6-23 Igkv8-30 Immp1l Iscu Kdelr2 Lgals1 LOC100048552 LOC100504128 Lpl Lsm3 Lum Maged1 Med21 Mgp
Mmd Mmp23 Mpc1 Mrc1 Mrpl12 Mrpl20 Mrpl23 Mrpl24 Mrpl32 Mrpl42 Mrps12 Mrps16 Mrps17 Mrps21 Mrps33 Mrps28 Mrps6 Mybpc2 Myh2 Myh4 Myh7 Myl1 Myl2 Myl3 Myl6
Myl9 Mylpf Naca Naxe Ndufa1 Ndufa7 Ndufa8 Ndufb10 Ndufb3 Ndufb7 Ndufb9 Ndufs3 Ndufs5 Ndufs6 Nefm Nenf Nfu1 Nmb Nnat Nop10 Npm1 Nr4a1 Nupr1 Oaz1-ps Olfml3
Id3 Pamr1 Pcolce Pcolce2 Pdcd6 Pf4 Pfn1 Pgam2 Phlda3 Phpt1 Pi16 Pin1 Plaat3 Plac8 Plac9 Plin4 Pmp2 Rbp4 Rbp7 Pomp Ppib Ppp1ca Psma4 Psmb10 Psmb2
Psmb3 Psmb6 Psmd8 Psme1 Psme2 Ptgds Ptma Pvalb Rabac1 Rbm3 Rbp1 Rcn3 Retn Rgs10 Rida Rnase2a Rnaset2a Romo1 Rpl18 Rpl22 Rpl22l1 Rpl27 Rpl28 Rpl32 Rpl36al
Rpl6 Rplp1 Rplp2 Rpn2 Rps14 Rps15a Rps2 Rps27l Rps9 Rsl24d1 S100a11 S100a4 Sap18b Saraf Sat1 Scg3 Sdhaf4 Selenok Selenom Sem1 Serpinb6a Serpinf1 Serpinh1 Sf3b5 Sfrp2
Sfrp4 Smim11 Smim26 Smpx Sncg Snf8 Snrnp27 Snrpd2 Snrpf Snrpg Snx2 Sqstm1 Srp14 Srsf5 Stab1 Swi5 Tagln Tbcb Tcap Tceal9 Thbd Timm13 Timm17a Timm23 Timm8b
Tle5 Tmco1 Tmem120a Tnnc1 Tnnc2 Tnni2 Tnnt3 Tnxb Tpm1 Tpm2 Tppp3 Trappc2l Trarg1 Trf Trmt112 Tspan31 Tspan4 Tubb3 Txndc17 Ubl3 Uchl1 Ugdh Uqcr11 Uqcrc1 Use1
Wfdc17 Zfyve21

Down-regulated or lower (248):
Luc7l3, Smim13, Ldhb, Gabarapl1, Kctd10, S100a6, Gnai2, Rpl9, Epc2, Clstn1, Pcp4, Dync1li2, Vdac2, Gpm6a, LOC100044627, Arrb1, Dock9, Pacsin2, Cntd1, Ptch1, Cnppd1, Fgd5, Mcpt2, Clec4d, Med22,
Pla2g4b, Thbs4, Efhd1, Rps26, Gm19579, Hint1, Rpl17-ps10, Fpr2, Klk1, Laptm4b, Rhob, Vat1l, Abcg2, Fntb, Tmem176a, Rps15, Inf2, Hoxd9, Pitpnb, Mdfic, Slc2a1, Igtp, Rpl27a, Plvap, Serpina1b,
Rpl17, Flot2, Cplx1, Rnf185, Idh3g, Sptan1, Cytl1, Lcn2, Tubb1, Sfxn3, Nbl1, Stab2, Sirt2, Kcnj13, Ackr3, Adgrf5, Sacm1l, Pink1, Mela, Rpl14, Angptl4, Frmd4a, S100a9, Tmem130, Cd209f,
Akr1a1, Hba-a2, Rps29, Casq2, Fbxl14, Pea15a, Pdk4, Shisa3, Aldh3a2, Ywhae, Angptl7, Akap12, Ndufa9, Uba52, Bag6, Ddit4, Pttg1ip, Rpl36, Pmp22, Rps27a, Fam107a, Ndufa5, Rps8, Sgk1, Klk1b9,
Rpl4, Grina, Kank2, Csrp1, Pkp4, Mmp15, Mbp, Egr2, Slc6a12, Dgka, Clu, Rpl13a, Fam168b, Tjp1, Nrbp2, Adrm1, Pls3, Smim48, Smoc2, C78339, Rap1gap2, Slc3a2, Slc30a9, Psmc4, Rps28,
Mmrn2, Fam32a, Eno1b, Slc44a2, GM19586, Capns1, Gm4076, Cd151, Hspb1, Serpina1a, Sema3g, Psmd1, Tpm4, Nherf2, Ddn, Plcb3, Mpz, Niban2, Vwf, Gjb2, S100a8, Itgb4, Plp1, Aldh1a1, Gnl2,
Wtap, Cldn5, Plekhb1, Rps23, Tgm2, Pxn, A130040M12Rik, Gm10268, Smad4, P4hb, Ctif, Spock2, Apold1, Rpl13, Myo1h, Fmnl2, Nfkbia, Rps6-ps4, 3930401B19Rik, Ramp2, Podxl, Ngp, Atp11b, Pltp, Gm5643,
Flot1, Ndrg1, Rpl39-ps1, Fen1, Gm10293, Tubb2b, Kank4, Abcb1a, Pim3, Ptprb, Selenop, Atp5mk, Nckap1, Gm11847, Dleu7, Cnp, Il33, Mt1, Myrip, Eif1, Fam98a, Cav1, Znhit6, Mlip, Stx12,
Fxyd6, Lgi4, Prx, Osbpl2, Stmn1, Drp2, Igfbp6, Arhgdia, Gm6788, Bahd1, Htra1, Prom1, BC094435, Atp6ap2, Kif26a, Blcap, Col4a2, Pdzd4, Wdfy2, Ctnna1, Rps12, Ehd4, Ncdn, Coq8a, Tmem176b,
Ccn2, Cdc42ep4, Smarcd2, Tmcc2, Nyap1, Cxcl13, Dync1i2, Dusp1, Ppia, Dvl1, Tspan13, Foxc2, Eno2, Hcfc1r1, Cnst, Rps27rt, Krt19, Elovl5, Prss12, Cox6c, Ubl7, Fam234a, Arl1

Study: GSE11343
